# Procarbazine-54 mg/kg in Water-Rat-Bone marrow-1d

Organism: Rattus norvegicus
Source: Enrichr library DrugMatrix
Set type: genes differentially expressed in rat or human cells and tissues after a compound
Resource: https://ntp.niehs.nih.gov/drugmatrix/

Up-regulated or higher (307):
Cycs Vim Srd5a3 Prkag1 Prg2 Fgl2 Irf7 Ctla2a Psma4 Hcfc1r1 Atp6ap2 Ostf1 Rbm3 Cuta Ybx3 Dusp7 Pcolce Alox5ap Tpm4 Vps29 Ptpa Lrp1 Ldha Snrpel1 Msrb1
Cnpy3 Canx Psmc5 Fcf1 Cisd1 Rhog Usp5 Fam98a Ccl6 Eif2s1 Arl8a Tpt1 Unc119 Ranbp9 Ly86 Lamp1 C1qb Rpl23 Nkg7 C5ar1 Pgam1 Lat Guk1 Psmb7 Mrpl17
Tap1 G6pd RT1-DMb Grn Dpp7 Fth1 Itgb2 Cops9 Gars1 Ldhal1 Tmem147 Fermt3 Snw1 Aif1 Anapc15 LOC120101643 Bsg Nsun2 Tmem50a Pnp Ndufb8 Rab5if Psmd3 Hp Gusb
RT1-Da Lyar Lcp1 Zup1 Hmox1 Prelid1 Lgals3bp Hmgb2 Mdh2 Lilrb4 Rnasek Pfdn5 Pgk1 Gda Srgn Cebpd S100a4 Atp5pb Bysl Lrg1 Rpp30 Tmem256 Col9a2 Etf1 Pilrb2l2
Fen1 Bzw1 Hspa5 Pglyrp1 Cd63 Mcm4 Polr2c Srm Cd44 Tln1 Rpl12 Ctsz Atp5f1d Apoa1 Ssr2 RT1-DMa Il16 Tpm2 Nme2 Smap2 Rnps1 Ark2c Rrm1 Pycard Snx5
Taldo1 Gspt1 Ncln Tnc Inpp5f Acp5 Eef1b2 Shisa5 Farsb Larp4b Cavin2 C1qbp Atp6v1a Clec4a3 Sdhb Nop58 Mgmt Psmb10 Ndufa5 Rexo2 Dock8 Mybl2 Ptpn18 Sub1 Plbd1
Map4k2 Gar1 Ptprc Pnpla2 Cd74 Npm1 Rasa3 Sft2d1 Cma1 Pgap6 Esd Brd2 Psmb3 Mif Ppa1 Hprt1 Dynll1 Stat3 Mmp9 Alox15 Rad23b Hopx Clic2 Kansl2 Pacc1
Ezr Prkab1 Gpsm3 Sirt7 LOC498277 Amfr Sdf4 Cd302 Fcna Cd1d1 Rpl10a Atp6v0b Cln6 Npc2 Apoe Fcnb Sec11a C1qa Trap1 Micos10 Tagln2 Gpnmb Hspa8 Irf9 Lsp1
Ipo7 Itih3 Oas1k Srrm1 Acaa2 Rnf10 Rtl8a Sparc Cdc42 Ube2v2 Mrpl45 Cxcl12 Pttg1ip Rraga Hnrnpf Psmg1 Lrrfip2 Dars1 Cul3 Septin5 Sult2a1 Psma1 Tyrobp Hspe1 Acta2
Ddx1 Psma2 Trappc5 Sdf2l1 Ppp1cc Zeb1 Snrpb Arpc1a Sumo3 Mrps24 P4hb Timm23 Hnrnpa1 Eif2s2 Cib1 Rab6a Minpp1 Kdelr1 Degs1 Nedd4 Selenop Irf1 Cpne3 Plac8 LOC100912041
Gpx3 Psmb9 LOC100910973 Ccnd2 RGD1563521 Ucp2 Txn1 Spc24 Myh9 Samd9 Rbpms2 Chst12 Akr1a1 Fcgrt Baz1b Skap2 Cotl1 Adss2 Pdia3 Anxa1 Tmpo ARD1 Cd47 Tceal8 Srrm2
Kgd4 Rps8 Slc48a1 Ndufs7 Psma6 Cstb Swi5 C1qc Eif4ebp1 Alox5 Psme1 Prdx1 Rps10 Btf3 Kifc1 Ppp3ca Ddx39a Fam111a Lamtor1 Capg Mrfap1 Tfdp1 Manf Lyz2 Rpl21
Vsir Ctss Utp3 Atp5mc3 Rpl10 Mbd3 Vcam1

Down-regulated or lower (293):
Abcb6 Abtb1 Abtb2 Acyp1 Adora1 Adora3 Adrb2 Ahcy Akap17a Alas2 Ankrd10 Ankrd13c Anp32e Ap1s2 Ap2m1 Arhgap21 Arhgap8 Arl4a Arl5c Arl6ip5 Asns Atosb Atp1a3 Atp5mc1 Atp5mc2
Atp5mf B3GNT1 Baat Babam2 Bach1 Banf1 Bcas2 Blk Bloc1s2 Bnip3l Bpgm Brd7 Bst1 Btg2 Bud31 Ca2 Calm2 Capn15 Carhsp1 Ccna2 Ccni Ccr5 Cd37 Cdc50a Cdip1
Cdipt Cdk1 Cdkn2c Cdr2 Cfl1 Cggbp1 Chd3 Chst10 Cic Cirsr Clk4 Cln8 Cltc Cmpk2 Cnot8 Cnp Cnppd1 Copb2 Cops4 Creg1 Csde1 Ctbp1 Ctsh Cxxc5 Cyp1b1
Dapk1 Dek Dennd5a Derl1 Dhrs1 Dhrs11 Dlgap5 Dnmt1 Dusp14 Ebf1 Eif2ak1 Eif3h Eif5 Emb Emc10 Emc6 Eri1 Ewsr1 Faap24 Fam174a Fbxo7 Fbxw5 Fech Fem1b Fn3k
Folr1 Foxa3 Furin Gatad2b Gch1 Ghdc Glcci1 Glod5 Glul Gmfg Gpbp1 Gpcpd1 Gripap1 Gss Gsta2 H1f0 H2az2 Hal Haus4 Hectd1 Hip1r Hipk1 HIST1H4B Hmbs Hmga2
Hmgb1 Hmgn3 Hnrnpm Hp1bp3 Hrg Ibsp Igfbp5 Imp4 Inhbe Ip6k1 Irak1 Jchain Kel Khk Kif15 Kmt2b Lig4 Limd2 LOC120102456 LOC366772 Lsm14a Macroh2a1 Maf1 Mag Map2k5
Memo1 Mgat3 Mgst1 Mki67 Mkrn1 Mmp14 Mob2 Mpp1 Mpst Msl2 Mthfd2 Ncapd2 Ncoa3 Ndel1 Nedd4l Nedd8 Nfe2 Cbfb Nlgn2 Nop53 Nptxr Nrbp1 Nup210 Ogt Orm1
Os9 Pabir1 Padi3 Pan3 Pcmtd2 Pcsk7 Pecr Pkib Pklr Pnrc1 Pom121 Popdc2 Ppm1a Ppm1f Ppp1cb Prdx2 Prf1 Prph Prpsap2 Psmc2 Psmd2 Psme4 Ptp4a3 Pts Racgap1
Rack1 Rai14 Rbbp7 Rbm10 Rbm39 Rbm8a Rec114 Rfc3 RGD1561181 RGD1564906 Rgr Rhoc Rmnd5a Rnf139 Rpl29 Rpl32 Rpl39 Rpl6 Rps11 Rps15 Rps19 Rps3a Rps6 Rsad2 S100a9
S100b Scn4a Sdcbp Serpina3m Sert1 Sesn1 Sfpq Sit1 Slc16a1 Slc30a9 Slc6a18 Slc7a1 Slpi Slu7 Smad5 Smco4 Sms Son Sptbn1 Srsf5 Ss18 St3gal5 Stk10 Stmn1 Stradb
Strip1 Supt16h Syk Syvn1 Tacr1 Tardbp Tbce Tcp11l2 Tfam Tfrc Thpol1 Tlnrd1 Tmcc2 Tmed9 Tmem131l Tmem14c Tmod1 Tnfsf12 Top1 Tprg1l Tpsb2 Trak2 Tspan8 Tuba1b Tubb5
Uba2 Ube2b Ubqln4 Uqcrh Urah Urod Use1 Usp32 Vdac2 Vps51 Wbp2 Wdr26 Xpo1 Xpo7 Ypel3 Ypel4 Ywhah Zfand6
